Salicylic acid_NCI-H2030
Homo sapiens, Harmonizome dataset Tahoe Therapeutics Tahoe 100M Perturbation Atlas

Salicylic acid perturbation in NCI-H2030 cell line (Tahoe Therapeutics)

Set type: drug perturbation
Association: gene-drug perturbation associations by differential expression of gene following drug perturbation
Measurement: gene expression by RNA-seq

Increased expression (100):
SAMD4A, ERO1A, FMNL2, DOCK4, FNDC3B, IGFBP3, PLOD2, TRIO, FLNB, UBASH3B, CMIP, TPM3, SMOC1, AKAP12, GPRC5A, MACF1, KTN1, EGFR, AKAP13, COPA, WAC, CRIM1, ARHGAP26, GBE1, DYNC1H1,
DOCK5, PYGL, MLLT10, PTPRJ, HIVEP2, AGAP1, CYTH1, UBR5, LPP, NFAT5, NDRG1, BRD2, SIPA1L1, P4HB, BASP1, UTRN, ITCH, ZFAND3, ERBIN, MCL1, APP, APLP2, HLA-B, MYH9, PARD3,
NEBL, GOLGA4, CCNL1, ACTN1, HNRNPA1, CTBP2, MSN, MAP4K4, SOD2, TBC1D8, CNOT1, BIRC6, FAM107B, SLMAP, GLG1, SHANK2, MYO1E, EXT1, KMT2C, RERE, MAP3K5, ARIH1, CCNY, HSP90B1, ARHGEF28,
MGAT5, PTPRM, SBF2, HNRNPC, ATXN1, NUMB, KCNMA1, HSP90AB1, THSD4, UAP1, PICALM, RBM25, TPD52, PHLDB2, ZC3H11A, RICTOR, PPP3CA, ZSWIM6, RPS4Y1, BAIAP2L1, TANC2, PTPN14, BNIP3L, SPDYA, TAF15

Decreased expression (100):
GAPDH, MT2A, PM20D1, TM4SF1, TFPI2, GRAMD1B, TXNRD1, FTL, TMSB10, CYP1B1, HSP90AA1, RPL19, VIM, OSMR, EGR1, RPLP1, SEMA3C, PTMA, SLC7A11, SLC38A2, RTN4, PABPC1, RPS21, EIF1, TFPI,
NQO1, TPT1, RPLP0, KLF6, RPL7, NNMT, RAD21, FGB, RPS23, SEMA3A, WWOX, ACTG1, CXCL8, IER3, NCOA7, HDAC9, RPS19, HSPA5, MKI67, PTP4A1, RPS8, FTH1, RPS25, IGF2, RHEB,
FGG, TOP2A, RPL23, NAMPT, ZNF804A, RPL8, TUBB, RPL30, EIF3H, RSPO3, ATP5F1B, MTHFD2L, RPS29, RPL26, MIS18BP1, RPS24, RPL35A, HMGB1, RPS5, ADGRG6, BICC1, RPS12, NTN4, TUBA1B, RPS15,
RPS16, BIRC2, CENPE, AGO2, IGF1R, CENPF, BMP5, DENND4A, RPL32, NR4A2, RPL9, RPL12, AREG, ATP5F1E, RACK1, RPS20, SRGN, WDR43, LANCL1, ARL6IP1, GNAS, RPS14, KPNB1, AK1, RPL11
